Gene set: CPC011 A549 24H-epirubicin hydrochloride-10.0
Species: Homo sapiens
Database: Enrichr library LINCS L1000 Chem Pert
Set type: genes differentially expressed after treatment with a drug or compound
Resource: https://clue.io/

Up-regulated or higher (146):
ABCF3 ABI2 ABI3BP ACKR4 ACSBG1 ADAP1 ADCY2 ALDOC ALOX5AP ANKRD2 AP2B1 APMAP APOE ARHGAP19 ARHGAP22 ARSD ASMT ATF5 ATP2B2 ATP6V0A1 ATP8B2 ATXN1 ATXN2L AURKA C11orf71
C1orf116 C2orf68 C6orf62 CACNB2 CAST CCDC59 CCDC91 CCKBR CCL17 CCNA2 CCND2 CD4 CD80 CDKN2A CLASP2 CLCN4 CMAS COCH CPSF7 DCAF11 DDX31 DLEC1 DPT DYRK2 EIF3M
ENTPD4 EPHX2 ETHE1 GP2 GRM5 GTF3C1 HIC2 HNRNPA3 HSPA13 HUNK HUS1 IER3 IFT122 IGFBP1 IL1RN IL22RA1 IL27RA INKA2 ITGB3 ITGB4 ITM2B ITPK1 JUN KCNA1 KCNH4
KCNJ3 KCTD14 KHDRBS1 KHDRBS2 KIF18B KLK13 LHCGR LILRB3 LSM14A MAB21L1 MAP4K1 MAP4K5 MAPRE3 MFNG NABP2 NEU2 NFIB NOS2 NPRL3 NPTN NPTX1 NPY NR3C1 NR4A3 NRF1
NRP1 NRSN2 NRTN NTRK2 NUBP2 NUDT2 ODR4 P2RY2 P4HA2 PAGR1 PCGF3 PIN1P1 PNOC POLR1HASP PRAMEF11 PRCP PRDM5 PRDM9 PREPL PTGES PTPRA PTPRJ PVR RFC5 RFNG
SLC35B1 SLC39A4 SOS2 SRCAP STK10 TAF1A TCF12 TCF3 THRA TIPARP TM9SF1 TMEM97 WFDC8 ZNF783 ZNF787 ZNF79 ZNHIT2 ZNHIT3 ZNHIT6 ZP2 ZSWIM8

Down-regulated or lower (96):
LAGE3, ACKR5, DDX19A, DEGS1, CPS1, CD86, TMCO1, BMS1, PTK2B, CBS, ARL15, CACNA1I, CRB1, CORO1A, CTRB2, DAXX, AGK, DNPH1, C2CD2, FBXO11, HLA-DPA1, PAFAH1B3, DIAPH1, STAT5B, CCL19,
ADH5, RLBP1, BNC2, FBXW7, ERGIC3, BBS4, ZC2HC1C, KNOP1, GFI1B, CAPRIN1, FGF18, CLCN3, ALDOA, TNIP1, HNRNPH2, CENPC, ERLIN1, COPS8, JADE2, GGCX, CD81, IQGAP1, CLN3, CASKIN2, BECN1,
BIN1, EP300, CARMIL1, PRR7, CHIC2, HPRT1, BCR, OSGIN1, CACYBP, ATF6, SGCB, CHRNA5, EIF6, IARS2, DFFA, INPP1, MRPS2, SCAND1, ASCC3, LRP10, HDGFL3, CENPE, PPCDC, NNT, NRAS,
HERC4, CLEC1B, EML3, NGRN, ZNF586, RPL18, GNAS, COL9A2, CDHR1, IL1B, BBLN, ATP2C1, ATP6V1D, CAMLG, CSRP1, ACACA, ARID5B, ANKRD12, BABAM2, ADAM22, CD84
